co-dergocrine mesilate
Homo sapiens, DSigDB

Evidence: expression signature from Connectivity Map microarrays

Down in HL60 cells (202):
ABCE1, ADGRA3, ADK, ADRB2, AGMAT, AHSA1, AIMP2, AKAP1, ALDH5A1, ALG3, ATAD3A, ATF5, BATF3, BCAT1, BCL11A, BCL2, BOP1, CAD, CBFA2T3, CBS, CCDC169-SOHLH2, CCDC85B, CCDC86, CCNA1, CCND2,
CDC42EP3, CHAC1, CHST12, CLEC11A, CLUH, COA4, CTH, CTSG, DCPS, DDX10, DDX21, DIMT1, DKC1, DLEU1, DLX2, DTNA, EBNA1BP2, EEF1E1, EEF2KMT, EIF2B3, EIF3B, EIF3J, EIF4E, EIF4EBP1, EMG1,
ERLIN1, EXOSC5, EXOSC7, FAR2, FARSA, FBXO41, FKBP4, FLT3, FUT4, FUT7, FXN, GPD1L, GRB10, GSPT1, HAUS7, HDAC9, HGF, HGH1, HOPX, HSPB1, IDH3A, IFRD2, IMP4, INHBE, IRF8,
ITGAL, KBTBD11, KCNA3, KCNN2, KIAA0485, KIAA0930, LY75, MAK16, MAPK12, MDN1, MEST, METTL1, METTL8, MFNG, MIR1292, MIR3658, MIR664B, MLST8, MMACHC, MRPL4, MRTO4, MSTO1, MSTO2P, MYC, NAT10,
NDUFAF4, NIP7, NME1, NOC3L, NOL6, NOLC1, NOP16, NOP2, NOP56, NR1D2, NR2F2, NUFIP1, OSBPL1A, PALM2AKAP2, PCOLCE2, PDCD11, PFAS, PFKM, PHB1, PLXNA1, PNO1, POLR1C, POLR1G, POP1, PPAN,
PPAN-P2RY11, PRDM13, PRTN3, PSAT1, PSMG1, PSTPIP2, PTGER4, PUM3, PUS1, PUS7, PWP2, PYCR1, RASGRP2, RBFA, REXO2, REXO4, RIOX2, RPIA, RPP40, RRP1, RRP12, RRP15, RRP1B, RRP7A, RRP9,
RRS1, RUVBL1, SEMA3G, SIGMAR1, SLC16A1, SLC19A1, SLC1A5, SLC27A2, SLC29A1, SLC29A2, SLC39A14, SLC39A4, SLC5A6, SLC7A1, SNHG17, SNORA56, SNORD110, SNORD57, SNORD86, SOHLH2, SPTBN1, SRM, STC2, TAF4B, TBC1D30,
TBL3, TCOF1, TEC, TERT, TGIF2, TIMM13, TMA16, TOMM40, TRHDE, TRIM14, TSEN2, TSR1, TTC27, TTLL12, TWNK, UBE2J1, UCK2, URB1, URB2, UTP20, VARS1, WDR12, WDR3, WDR43, WDR74,
WT1, ZNF593

Up in HL60 cells (132):
- NR4A3 (nuclear receptor subfamily 4 group A member 3)
- CHN2 (chimerin 2)
- CD55 (CD55 molecule (Cromer blood group))
- EPB41L3 (erythrocyte membrane protein band 4.1 like 3)
- CDC25C (cell division cycle 25C)
- SLC31A2 (solute carrier family 31 member 2)
- COL4A2 (collagen type IV alpha 2 chain)
- GPR65 (G protein-coupled receptor 65)
- CSGALNACT1 (chondroitin sulfate N-acetylgalactosaminyltransferase 1)
- OLR1 (oxidized low density lipoprotein receptor 1)
- TRAF3IP2 (TRAF3 interacting protein 2)
- ANXA1 (annexin A1)
- BCL3 (BCL3 transcription coactivator)
- VWA5A (von Willebrand factor A domain containing 5A)
- IL10RA (interleukin 10 receptor subunit alpha)
- GAS2L1 (growth arrest specific 2 like 1)
- PTGS2 (prostaglandin-endoperoxide synthase 2)
- MICAL2 (microtubule associated monooxygenase, calponin and LIM domain containing 2)
- ASAH1 (N-acylsphingosine amidohydrolase 1)
- CCDC69 (coiled-coil domain containing 69)
- PLEKHA5 (pleckstrin homology domain containing A5)
- PILRA (paired immunoglobin like type 2 receptor alpha)
- CCL22 (C-C motif chemokine ligand 22)
- MTUS1 (microtubule associated scaffold protein 1)
- ARHGEF40 (Rho guanine nucleotide exchange factor 40)
- FTH1 (ferritin heavy chain 1)
- ENTPD1 (ectonucleoside triphosphate diphosphohydrolase 1)
- NT5E (5'-nucleotidase ecto)
- DNAH17 (dynein axonemal heavy chain 17)
- GNG11 (G protein subunit gamma 11)
- RAB31 (RAB31, member RAS oncogene family)
- HLA-DRA (major histocompatibility complex, class II, DR alpha)
- SGK1 (serum/glucocorticoid regulated kinase 1)
- HMGB3 (high mobility group box 3)
- SKIL (SKI like proto-oncogene)
- AXL (AXL receptor tyrosine kinase)
- CCL20 (C-C motif chemokine ligand 20)
- NBR1 (NBR1 autophagy cargo receptor)
- CLDND1 (claudin domain containing 1)
- ANXA2 (annexin A2)
- SERPINB1 (serpin family B member 1)
- CBLB (Cbl proto-oncogene B)
- SIPA1L1 (signal induced proliferation associated 1 like 1)
- PRKAR1A (protein kinase cAMP-dependent type I regulatory subunit alpha)
- ACVR1 (activin A receptor type 1)
- LOC100506718
- VCAN (versican)
- KYNU (kynureninase)
- CD38 (CD38 molecule)
- MT1F (metallothionein 1F)
- GAS7 (growth arrest specific 7)
- LAT (linker for activation of T cells)
- CUL4B (cullin 4B)
- FTH1P5 (ferritin heavy chain 1 pseudogene 5)
- MT1E (metallothionein 1E)
- DOCK4 (dedicator of cytokinesis 4)
- CSF1R (colony stimulating factor 1 receptor)
- RUBCN (rubicon autophagy regulator)
- ARL4C (ARF like GTPase 4C)
- CFLAR (CASP8 and FADD like apoptosis regulator)
- THBS1 (thrombospondin 1)
- TIMP1 (TIMP metallopeptidase inhibitor 1)
- PDE4B (phosphodiesterase 4B)
- WIPI1 (WD repeat domain, phosphoinositide interacting 1)
- APOLD1 (apolipoprotein L domain containing 1)
- RUNX3 (RUNX family transcription factor 3)
- SPTAN1 (spectrin alpha, non-erythrocytic 1)
- MT1X (metallothionein 1X)
- MX2 (MX dynamin like GTPase 2)
- RASAL1 (RAS protein activator like 1)
- SEL1L3 (SEL1L family member 3)
- ANXA2P2 (annexin A2 pseudogene 2)
- IFI30 (IFI30 lysosomal thiol reductase)
- CHST2 (carbohydrate sulfotransferase 2)
- SMOX (spermine oxidase)
- MAFB (MAF bZIP transcription factor B)
- ADD3 (adducin 3)
- DUSP4 (dual specificity phosphatase 4)
- H2BC5 (H2B clustered histone 5)
- ZBED8 (zinc finger BED-type containing 8)
- PACSIN2 (protein kinase C and casein kinase substrate in neurons 2)
- RIN3 (Ras and Rab interactor 3)
- FADS3 (fatty acid desaturase 3)
- PLCB1 (phospholipase C beta 1)
- GPSM2 (G protein signaling modulator 2)
- MARF1 (meiosis regulator and mRNA stability factor 1)
- CYTH1 (cytohesin 1)
- YPEL5 (yippee like 5)
- FUCA1 (alpha-L-fucosidase 1)
- SDC2 (syndecan 2)
- PIK3R2 (phosphoinositide-3-kinase regulatory subunit 2)
- FLRT2 (fibronectin leucine rich transmembrane protein 2)
- IER3 (immediate early response 3)
- KIAA0513 (KIAA0513)
- PDE4D (phosphodiesterase 4D)
- GABARAPL1 (GABA type A receptor associated protein like 1)
- DSE (dermatan sulfate epimerase)
- IGFLR1 (IGF like family receptor 1)
- PECAM1 (platelet and endothelial cell adhesion molecule 1)
- PHLDA1 (pleckstrin homology like domain family A member 1)
- PRKAG2 (protein kinase AMP-activated non-catalytic subunit gamma 2)
- PPP1R16B (protein phosphatase 1 regulatory subunit 16B)
- CREM (cAMP responsive element modulator)
- ISG20 (interferon stimulated exonuclease gene 20)
- CTSK (cathepsin K)
- AKAP13 (A-kinase anchoring protein 13)
- BEX1 (brain expressed X-linked 1)
- CCNG2 (cyclin G2)
- CEL (carboxyl ester lipase)
- CTSB (cathepsin B)
- H2AC6 (H2A clustered histone 6)
- SH3TC1 (SH3 domain and tetratricopeptide repeats 1)
- LPXN (leupaxin)
- SMPDL3A (sphingomyelin phosphodiesterase acid like 3A)
- MEF2C (myocyte enhancer factor 2C)
- ADGRE2 (adhesion G protein-coupled receptor E2)
- IL1RN (interleukin 1 receptor antagonist)
- ABCA1 (ATP binding cassette subfamily A member 1)
- GABARAPL3 (GABA type A receptor associated protein like 3 (pseudogene))
- HGSNAT (heparan-alpha-glucosaminide N-acetyltransferase)
- OSBPL11 (oxysterol binding protein like 11)
- PLSCR1 (phospholipid scramblase 1)
- CD86 (CD86 molecule)
- TNFSF10 (TNF superfamily member 10)
- FAM114A1 (family with sequence similarity 114 member A1)
- FAM13A (family with sequence similarity 13 member A)
- NR4A2 (nuclear receptor subfamily 4 group A member 2)
- SLC16A10 (solute carrier family 16 member 10)
- THEMIS2 (thymocyte selection associated family member 2)
- GPR183 (G protein-coupled receptor 183)
- SAT1 (spermidine/spermine N1-acetyltransferase 1)
- MT2A (metallothionein 2A)

Up in MCF7 cells (3):
CFDP1 CGA TRMT2B

Up in PC3 cells (2):
MIR612, NEAT1
